Organism: Homo sapiens
Source: Enrichr library LINCS L1000 Chem Pert
Set type: genes differentially expressed after treatment with a drug or compound
Resource: https://clue.io/

Up-regulated or higher (40):
- AFF1 (ALF transcription elongation factor 1)
- AGRN (agrin)
- AKR1B1 (aldo-keto reductase family 1 member B)
- AMIGO2 (adhesion molecule with Ig like domain 2)
- APOE (apolipoprotein E)
- ASMTL (acetylserotonin O-methyltransferase like)
- ATF1 (activating transcription factor 1)
- ATP6V0E1 (ATPase H+ transporting V0 subunit e1)
- BCKDK (branched chain keto acid dehydrogenase kinase)
- BCL10 (BCL10 immune signaling adaptor)
- CARMIL1 (capping protein regulator and myosin 1 linker 1)
- CASKIN2 (CASK interacting protein 2)
- CCL5 (C-C motif chemokine ligand 5)
- CCR9 (C-C motif chemokine receptor 9)
- CHKB (choline kinase beta)
- CLDN7 (claudin 7)
- DCAF11 (DDB1 and CUL4 associated factor 11)
- EHMT1 (euchromatic histone lysine methyltransferase 1)
- EIF1AX (eukaryotic translation initiation factor 1A X-linked)
- EIF2B3 (eukaryotic translation initiation factor 2B subunit gamma)
- FBXL12 (F-box and leucine rich repeat protein 12)
- GLP2R (glucagon like peptide 2 receptor)
- HDAC6 (histone deacetylase 6)
- HEBP1 (heme binding protein 1)
- HEMK1 (HemK methyltransferase 1, mitochondrial release factors N(5)-glutamine)
- HLF (HLF transcription factor, PAR bZIP family member)
- HLTF (helicase like transcription factor)
- HNRNPH3 (heterogeneous nuclear ribonucleoprotein H3)
- HSD17B11 (hydroxysteroid 17-beta dehydrogenase 11)
- IL16 (interleukin 16)
- ITM2B (integral membrane protein 2B)
- LRPAP1 (LDL receptor related protein associated protein 1)
- LSM14A (LSM14A mRNA processing body assembly factor)
- NNT (nicotinamide nucleotide transhydrogenase)
- NR0B1 (nuclear receptor subfamily 0 group B member 1)
- NTRK2 (neurotrophic receptor tyrosine kinase 2)
- PTK2B (protein tyrosine kinase 2 beta)
- PTPRO (protein tyrosine phosphatase receptor type O)
- RRAGA (Ras related GTP binding A)
- SMNDC1 (survival motor neuron domain containing 1)

Down-regulated or lower (8):
GPLD1, ITGB5, IFNA14, MPP3, PTPN21, IL6ST, LDLRAP1, CXCR5

Gene list: CPC019 PC3 6H-BRD-K80094086-10.0
